Organism: Homo sapiens
Source: Harmonizome dataset CMAP Signatures of Differentially Expressed Genes for Small Molecules
Set type: small molecule perturbation
Association: gene-small molecule associations by differential expression of gene following small molecule perturbation
Measurement: gene expression by microarray

Increased expression (100):
- ZNF484 (zinc finger protein 484)
- ZFP2 (ZFP2 zinc finger protein)
- KLF12 (KLF transcription factor 12)
- KCNQ1 (potassium voltage-gated channel subfamily Q member 1)
- HEY2 (hes related family bHLH transcription factor with YRPW motif 2)
- SYNGR4 (synaptogyrin 4)
- LILRB3 (leukocyte immunoglobulin like receptor B3)
- TNFRSF8 (TNF receptor superfamily member 8)
- L3MBTL1 (L3MBTL histone methyl-lysine binding protein 1)
- APBA1 (amyloid beta precursor protein binding family A member 1)
- THY1 (Thy-1 cell surface antigen)
- TMPRSS6 (transmembrane serine protease 6)
- MST1 (macrophage stimulating 1)
- COL17A1 (collagen type XVII alpha 1 chain)
- H4C1 (H4 clustered histone 1)
- CYP2C9 (cytochrome P450 family 2 subfamily C member 9)
- PCDHGC3 (protocadherin gamma subfamily C, 3)
- PML (PML nuclear body scaffold)
- KLHL29 (kelch like family member 29)
- CDC42 (cell division cycle 42)
- FBXO2 (F-box protein 2)
- JAM3 (junctional adhesion molecule 3)
- HOXB5 (homeobox B5)
- MX1 (MX dynamin like GTPase 1)
- SAG (S-antigen visual arrestin)
- SLC15A1 (solute carrier family 15 member 1)
- NR6A1 (nuclear receptor subfamily 6 group A member 1)
- KCNJ5 (potassium inwardly rectifying channel subfamily J member 5)
- SLC10A2 (solute carrier family 10 member 2)
- TJAP1 (tight junction associated protein 1)
- TRMT9B (tRNA methyltransferase 9B (putative))
- RAB6B (RAB6B, member RAS oncogene family)
- SH3GL3 (SH3 domain containing GRB2 like 3, endophilin A3)
- FOLH1 (folate hydrolase 1)
- ITGA2B (integrin subunit alpha 2b)
- VASH1 (vasohibin 1)
- MMP11 (matrix metallopeptidase 11)
- TUBA3C (tubulin alpha 3c)
- PDLIM5 (PDZ and LIM domain 5)
- PRB4 (proline rich protein BstNI subfamily 4)
- PLK3 (polo like kinase 3)
- STX7 (syntaxin 7)
- MATN3 (matrilin 3)
- GGT1 (gamma-glutamyltransferase 1)
- PDK4 (pyruvate dehydrogenase kinase 4)
- FGD1 (FYVE, RhoGEF and PH domain containing 1)
- APAF1 (apoptotic peptidase activating factor 1)
- CR1 (complement C3b/C4b receptor 1 (Knops blood group))
- MS4A3 (membrane spanning 4-domains A3)
- TONSL (tonsoku like, DNA repair protein)
- CAPZB (capping actin protein of muscle Z-line subunit beta)
- STAT4 (signal transducer and activator of transcription 4)
- IL20RA (interleukin 20 receptor subunit alpha)
- PLCH1 (phospholipase C eta 1)
- ACRV1 (acrosomal vesicle protein 1)
- CYTH1 (cytohesin 1)
- SLC1A1 (solute carrier family 1 member 1)
- DRD2 (dopamine receptor D2)
- CLCA2 (chloride channel accessory 2)
- FGFR3 (fibroblast growth factor receptor 3)
- LLGL1 (LLGL scribble cell polarity complex component 1)
- PRKCB (protein kinase C beta)
- PSMB9 (proteasome 20S subunit beta 9)
- MED25 (mediator complex subunit 25)
- TRA (T cell receptor alpha locus)
- TPSG1 (tryptase gamma 1)
- DICER1 (dicer 1, ribonuclease III)
- PLXNC1 (plexin C1)
- BTNL3 (butyrophilin like 3)
- HROB (homologous recombination factor with OB-fold)
- SLPI (secretory leukocyte peptidase inhibitor)
- MR1 (major histocompatibility complex, class I-related)
- GSK3A (glycogen synthase kinase 3 alpha)
- CLEC7A (C-type lectin domain containing 7A)
- CDA (cytidine deaminase)
- SLC19A1 (solute carrier family 19 member 1)
- RPS6KA2 (ribosomal protein S6 kinase A2)
- DPF1 (double PHD fingers 1)
- PEG10 (paternally expressed 10)
- PRAME (PRAME nuclear receptor transcriptional regulator)
- AK1 (adenylate kinase 1)
- MMP13 (matrix metallopeptidase 13)
- OXCT2 (3-oxoacid CoA-transferase 2)
- OSBPL3 (oxysterol binding protein like 3)
- PAH (phenylalanine hydroxylase)
- ADM2 (adrenomedullin 2)
- SFTPB (surfactant protein B)
- SPP1 (secreted phosphoprotein 1)
- ST6GAL1 (ST6 beta-galactoside alpha-2,6-sialyltransferase 1)
- KCNIP1 (potassium voltage-gated channel interacting protein 1)
- PKD1 (polycystin 1, transient receptor potential channel interacting)
- PAX8 (paired box 8)
- ALX3 (ALX homeobox 3)
- SH3BP2 (SH3 domain binding protein 2)
- TMOD1 (tropomodulin 1)
- ABCC3 (ATP binding cassette subfamily C member 3)
- IFNA17 (interferon alpha 17)
- CNTN1 (contactin 1)
- PSCA (prostate stem cell antigen)
- SLC12A4 (solute carrier family 12 member 4)

Decreased expression (99):
ABL2, ACTR8, C5AR1, C8orf44, CCDC71, CCDC85C, CD1A, CD3D, CD82, CHAC1, CHRNA6, CLDN1, DDX51, DEAF1, DOK1, DRD1, DUSP5, EGR3, EMSY, ENO3, FAM110B, FARP2, FKRP, FLJ11710, FOSL1,
FOXI1, FRMD1, GABBR1, GABRB2, GADD45G, GCNT2, GJA9, GLB1L, GNA14, GPR157, GUCY1B2, HDAC11, HDAC7, HSF4, IL12RB1, IL4R, INAVA, IQCC, IQSEC2, KIAA0319L, KIF13A, KLK8, KRT15, LIF, LRP5L,
LYL1, LZTS3, MALL, MAOB, MAPK10, MBNL3, MFSD6, N4BP3, NAA80, NME5, NPPA, NPTX1, ONECUT2, OSGIN1, OSMR, PCDHGA8, PIGN, PLA2G3, PLCD1, PLD2, PLXNB3, PPARG, PPP4R3B, PRAMEF11, QPCT,
RAI2, RELB, RND1, SCD5, SERGEF, SH3TC1, SIGLEC15, SLC44A1, SLC9A5, SMIM14, SPRY2, SPTBN2, SYNC, TARP, TCP10L3, TFF2, TGFB1I1, TNS3, TRAIP, TRPV6, UPK2, USB1, WDR4, ZSWIM1

Gene list: guaifenesin-3897
